CP-319743-7532
Homo sapiens, Harmonizome dataset CMAP Signatures of Differentially Expressed Genes for Small Molecules

Set type: small molecule perturbation
Association: gene-small molecule associations by differential expression of gene following small molecule perturbation
Measurement: gene expression by microarray

Increased expression (100):
TIMP3 PLCB1 ING4 IL12RB1 LYST H2AC15 LAMC2 CEACAM1 CFAP44 SYNGR1 CD58 KCNMB3 MFGE8 KLF12 REM1 OR51E2 IL1B WIPI2 KCNG1 KCNH6 CNOT3 DDR1-DT H2AC13 CEP250 SYNDIG1
EPHB4 CYP26A1 ATF7IP ACAA2 BTNL3 ZFPL1 RPL35A ATP2A3 APOL3 PITPNM1 GAS2 BRF1 CACNA1I RUNX1 RNF6 CASP2 SLC24A1 FLI1 CDC5L VPS9D1 ZNF250 CLCA1 CSHL1 MTSS2 NR4A1
NUP188 CABP1 KRT75 PLEKHG3 LAMP1 DZIP3 SLC25A16 IQCE ZDHHC17 ORAI2 RIF1 KRTAP1-3 EDNRA TNS1 ACAN ADAM22 IFT27 PTGES CDK19 NF2 PBXIP1 SOCS3 MMP25 CES1 TNFSF9
CDKL3 NUMA1 STMN3 COL9A3 NBR2 C1QTNF1 DEPDC5 MID1 CTRC DIAPH2 PTPN22 TRIM23 CA4 CASR MATK PLEKHO2 FAXDC2 ARNT FBXO2 EVA1B DNAH3 LOX PDE8B EDNRB RAD51

Decreased expression (97):
RWDD3, IFNA21, PAIP2B, THRAP3, MBTPS2, PRSS2, VEGFB, TMEM212, SLC22A14, AFDN-DT, PALM, CHST10, SLC66A1, ZNF205, HCK, ZNF606, AFAP1, TNFRSF13B, HS3ST3B1, PRRG4, MTCP1, ZNF10, SLC1A2, GLCE, SMG1,
SOAT2, NRTN, RNF122, CYP1A1, CLCN5, FAM120C, DLK2, LINC00652, ZDHHC14, CEL, METTL25B, IFT22, C2CD2, PIM2, TMEM209, XK, KREMEN2, CDK20, ARSB, CYP11B1, KRT15, PODXL2, TMEM8B, MEGF8, NALF1,
BAG4, TMEM165, PCDHA6, MYL5, EHMT1, CAMK1, NXPH3, DDX43, SLC35F5, PRKG2, HTR1A, IFNA17, FSTL3, BRSK2, GMEB1, NUDT1, IL17RA, PTPRG, C3orf52, GDPD2, TNNI3, SLC44A1, CAMTA1, RNF170, ZKSCAN4,
USB1, OPRPN, TCTN1, SKA1, RAP1GAP2, NEK11, GRTP1, GPX2, KCTD15, PDE9A, CACNA1D, LZTS3, PNPLA2, NRGN, FAM135A, STAB2, STIM1, MAGI1, SCN1B, CUL9, UBE2NL, ZNF492
